CPC006 A375 6H-BRD-A31107743-0.09
Homo sapiens, Enrichr library LINCS L1000 Chem Pert

Set type: genes differentially expressed after treatment with a drug or compound
Resource: https://clue.io/

Up-regulated or higher (50):
ABR, ACP1, ADH5, AKR1C2, ALDH7A1, ANP32A, AP2S1, APOL5, ASRGL1, BIRC2, C5, CCDC144A, CCDC93, CCL25, CDH3, CHD5, CHST5, CLEC4A, CNTN1, COL8A2, CROCC, CUL5, DCAF10, DNAH9, DYNC2LI1,
ENSA, ENTREP3, FBXO9, FDFT1, FERRY3, FSCN1, GRIK1, HSD17B11, ITGA5, ITGA6, JUN, KLHDC2, MAIP1, MNAT1, PLS1, POLE2, PRKAG2, RHOV, RPA2, SDHAF3, SMNDC1, THAP11, TRMO, UBE2C, UBQLN2

Down-regulated or lower (8):
- APPBP2 (amyloid beta precursor protein binding protein 2)
- BTF3 (basic transcription factor 3)
- ETF1 (eukaryotic translation termination factor 1)
- FN1 (fibronectin 1)
- HSPH1 (heat shock protein family H (Hsp110) member 1)
- KIF22 (kinesin family member 22)
- SEC63 (SEC63 protein translocation regulator)
- TMEM97 (transmembrane protein 97)
